Gene list: RHCE
Species: Homo sapiens
Database: Harmonizome dataset LINCS L1000 CMAP CRISPR Knockout Consensus Signatures
Link: https://ncbi.nlm.nih.gov/gene/6006
Set type: gene perturbation
Association: gene-gene associations by differential expression of gene A following perturbation of gene B
Measurement: gene expression by L1000 assay

Increased expression (250):
CXCL14 SPINK1 GAPDH DNMT3A MFAP5 EIF5A MAP7 IFI6 MAFB FGFR3 SERPINB5 USP7 CD9 GJA1 FABP4 S100P S100A9 H1-0 SPRR1B PI3 HBB LCN2 TRIM29 EMP1 PUF60
CASP2 IL1R1 IGFBP2 AHNAK2 S100A2 SPARCL1 CHEK2 TAGLN CHI3L1 AUTS2 IL1RN LGR5 ARPP19 ACTA2 DCN GLOD4 AQP3 KRT6B ZIC1 TNFAIP6 PCDH9 ACKR3 IFNGR1 PPL MAB21L2
SPRR1A HNRNPL TYRP1 BCAT1 F2RL1 ASPN KRT6A IGFBP5 PLA2G2A RAPGEF5 AQP1 CCL21 MTUS1 MX1 MMP9 RAD9A CLIC5 ATF3 FGFR1 FGFBP1 PLSCR1 MREG ETS2 ALOX5 UGT2B28
CNTN1 NNMT KRT14 ATG3 SELENOP NIBAN1 TIMP3 CIAO3 LOX MFAP4 CXCL2 GOLT1B GPNMB DSG1 MRPL19 OAS3 TACSTD2 CLEC3B COL3A1 ADM REG3A CSRP2 ALDH3B2 DPYSL3 PERP
IFIT1 S100A8 PCP4 AADAC ESRP1 MGP MYH11 HERC5 PHYH PCOLCE LPAR1 LACTB2 SPOCK1 SDC2 NRN1 DSC2 TWIST1 CAB39 DACH1 PSEN1 LORICRIN MYBPC1 KLK5 EIF2S3 FAM171A1
RAG1 GLUD1 ATP8B1 THY1 BANF1 DOK5 KRT5 GPX2 PKP1 PLN HNRNPA0 CEBPG ELK3 SPARC DSP NUTF2 LDLRAD4 KDSR PLBD1 RPS5 CLEC2B PLS3 TXNDC9 NPC2 SLC31A2
ARG1 ALCAM LRIG1 REG1B KLK6 MT1X GUSBP3 UGT2B15 KCNE4 WTAP FBXO2 ARHGEF12 CLC TSPYL5 EREG VPS72 CD36 PDGFRL MN1 TPD52L1 COMP THBS1 SRD5A1 COX5B COL5A1
OAS1 XAF1 RGCC PTGIS CASP1 GPSM2 RAB25 RRAGD CEACAM5 CEL ZNF410 SOD2 VSNL1 VPS4B FABP5 SDC4 ADH1B ALPL MMP3 FBLN5 UPP1 ALG5 PITX3 TMBIM1 NOTCH3
EIF4E2 THBS2 EMX2 ISLR KLK10 PTGFR CYFIP1 C1QTNF3 ZFP36L2 CHST15 SLPI MEOX2 S100A14 RAMP1 PELI1 CXADR SPINT1 MB HMGCS2 MMP10 MOB4 EPYC SERINC5 RAPSN MBD2
TCEA1 SAR1B AIMP2 PDLIM5 ABCA1 TCL1A HOPX HMGB3 CST6 FCN1 HEBP2 SPRY2 ST14 ADD3 JUP PACSIN3 CRCT1 SPINK5 ZFHX4 STEAP1 G0S2 OAS2 COX7A1 MRPL13 CEACAM6

Decreased expression (249):
SFRP1, BEX1, JCHAIN, ITFG1, NVL, GALC, PTK2, SNCA, NELL2, POLG2, MAMLD1, KRT19, ID1, CXCL9, ABCG2, MAGEA3, CCL5, MAOB, LGALS13, RHOBTB3, P3H2, NR2F2, TM9SF3, PLIN2, SERPINB9,
BCHE, KCNJ16, MLPH, MAGED1, ZBTB18, RUNX3, TENT5C, NKG7, ERAP2, SNX11, SMYD3, NES, HTATIP2, CTSC, MXI1, SEL1L3, RAB20, TGM2, DENND1B, TRPV2, DEGS1, OSBPL10, MEIS2, KLRK1, PRF1,
SERPINE2, PTCH1, HLA-DPA1, P4HB, PDGFC, MAGEA12, SLC16A4, CCR7, PLK2, CITED2, TFF1, ENC1, CEBPA, SSX1, XCL1, VAMP8, TFPI2, ARMCX2, CARMIL1, FAXDC2, XK, PIM2, ASXL2, OPN3, PNMA8A,
PRKAR2B, CDC14B, AMIGO2, PCLAF, MET, PITPNC1, NPR3, COG7, PIP5K1B, CCNG1, SMARCA2, COL4A5, SLC3A1, CLCN3, CSGALNACT1, ITGB3, CASP10, MYBL1, CREM, DLK1, PLAAT1, CCL4, DUSP5, RNF128, NFE2,
SORBS2, AIM2, GYPC, PTN, RAB33A, IL2RB, DIRAS3, GZMB, APOBEC3G, HBZ, TARBP1, ALAS2, AKR1B1, DNAJC12, UBE2S, GZMK, PAK3, SIDT2, SYNE2, PIK3CD, COL4A6, PEG3, HAMP, TGFA, GZMA,
TNIK, LPCAT1, ABAT, NR4A2, BTN3A2, CD96, GOLGA8H, SNX10, LGALS1, MAN1A2, CD40, BST2, MTA1, ADCY1, PDE4D, ITPR1, PARP8, ABCC10, ZBTB38, GPR65, TMEM230, LY75, EPAS1, GSPT2, PAPSS2,
FAM13A, PPBP, COL4A2, CPM, FEZ1, TPK1, TAOK3, ANXA6, ITGAL, NT5DC2, DCBLD2, MED1, KAZN, JMJD6, GREB1, L1CAM, PGF, TFRC, CTSW, ADCY9, LRP8, NDNF, CDC20, PLAAT4, FLRT3,
GZMH, MLLT3, VLDLR, MAN1C1, NLGN1, SULT1C2, ZMYND8, ARID1A, AMDHD2, LGALS3BP, MAGEA1, SRGN, PLAAT3, SERTAD2, GALNT11, PRNP, HGF, LTF, NNT, ARMCX1, HOXB6, TENT5A, TOR4A, KPNB1, HERC1,
FHOD3, MAGEH1, RBPMS, FOS, AFF1, SLC17A9, PARM1, LAMC1, NXF3, NCAM1, SNHG14, HSPA4L, SLC15A2, LEPROT, ESYT1, CX3CR1, CITED1, TGFBR3, RBM34, TCTA, LAMB1, PROM1, TESC, SUSD4, TGFB1,
PHLDA2, SLC2A1, SOX10, IRF8, ENO2, ITK, OCRL, SPINT2, CD177, BPGM, SELENBP1, NUDT4, GPRC5C, ANO10, AKR7A3, ARMCX6, EPS8, CDKN2C, CLEC2D, DNMT1, AXL, COL21A1, NAP1L2, NCALD
